Fedratinib (hydrochloride hydrate)_A498
Homo sapiens, Harmonizome dataset Tahoe Therapeutics Tahoe 100M Perturbation Atlas

Fedratinib (hydrochloride hydrate) perturbation in A498 cell line (Tahoe Therapeutics)

Set type: drug perturbation
Association: gene-drug perturbation associations by differential expression of gene following drug perturbation
Measurement: gene expression by RNA-seq

Increased expression (100):
- MYH9 (myosin heavy chain 9)
- PABPC1 (poly(A) binding protein cytoplasmic 1)
- SPTBN1 (spectrin beta, non-erythrocytic 1)
- ASPH (aspartate beta-hydroxylase)
- NPM1 (nucleophosmin 1)
- SERPINE1 (serpin family E member 1)
- HSPA5 (heat shock protein family A (Hsp70) member 5)
- APP (amyloid beta precursor protein)
- HSP90AB1 (heat shock protein 90 alpha family class B member 1)
- CALU (calumenin)
- ACTG1 (actin gamma 1)
- SPAG9 (sperm associated antigen 9)
- SDC4 (syndecan 4)
- AKAP9 (A-kinase anchoring protein 9)
- WDR43 (WD repeat domain 43)
- ATP13A3 (ATPase 13A3)
- ZCCHC7 (zinc finger CCHC-type containing 7)
- TPM3 (tropomyosin 3)
- ARRDC3 (arrestin domain containing 3)
- PTPRJ (protein tyrosine phosphatase receptor type J)
- SUCO (SUN domain containing ossification factor)
- GFPT1 (glutamine--fructose-6-phosphate transaminase 1)
- ANKRD11 (ankyrin repeat domain 11)
- KMT2C (lysine methyltransferase 2C)
- DDIT4 (DNA damage inducible transcript 4)
- PPP1R15A (protein phosphatase 1 regulatory subunit 15A)
- MDM2 (MDM2 proto-oncogene)
- TTC3 (tetratricopeptide repeat domain 3)
- POTEF (POTE ankyrin domain family member F)
- GOLGA4 (golgin A4)
- YWHAQ (tyrosine 3-monooxygenase/tryptophan 5-monooxygenase activation protein theta)
- EEF2 (eukaryotic translation elongation factor 2)
- RAB1A (RAB1A, member RAS oncogene family)
- ANKRD17 (ankyrin repeat domain 17)
- PLK2 (polo like kinase 2)
- HNRNPA1 (heterogeneous nuclear ribonucleoprotein A1)
- PSME4 (proteasome activator subunit 4)
- IFRD1 (interferon related developmental regulator 1)
- BIRC6 (baculoviral IAP repeat containing 6)
- NAV2 (neuron navigator 2)
- RB1CC1 (RB1 inducible coiled-coil 1)
- MBNL2 (muscleblind like splicing regulator 2)
- YWHAZ (tyrosine 3-monooxygenase/tryptophan 5-monooxygenase activation protein zeta)
- ZFAND3 (zinc finger AN1-type containing 3)
- SET (SET nuclear proto-oncogene)
- ANKRD33B (ankyrin repeat domain 33B)
- UBQLN1 (ubiquilin 1)
- COG5 (component of oligomeric golgi complex 5)
- UBR5 (ubiquitin protein ligase E3 component n-recognin 5)
- EIF4A2 (eukaryotic translation initiation factor 4A2)
- BZW1 (basic leucine zipper and W2 domains 1)
- HSP90B1 (heat shock protein 90 beta family member 1)
- IARS1 (isoleucyl-tRNA synthetase 1)
- PTK2 (protein tyrosine kinase 2)
- PCBP2 (poly(rC) binding protein 2)
- CHD1 (chromodomain helicase DNA binding protein 1)
- SMG1 (SMG1 nonsense mediated mRNA decay associated PI3K related kinase)
- COPA (coat protein complex I subunit alpha)
- SEC24D (SEC24 homolog D, COPII component)
- SRPK2 (SRSF protein kinase 2)
- SMAD3 (SMAD family member 3)
- MSN (moesin)
- GLS2 (glutaminase 2)
- CDK13 (cyclin dependent kinase 13)
- CALR (calreticulin)
- YWHAG (tyrosine 3-monooxygenase/tryptophan 5-monooxygenase activation protein gamma)
- WAC (WW domain containing adaptor with coiled-coil)
- ARL6IP1 (ARL6 interacting reticulophagy regulator 1)
- SF3B1 (splicing factor 3b subunit 1)
- EPRS1 (glutamyl-prolyl-tRNA synthetase 1)
- NAP1L1 (nucleosome assembly protein 1 like 1)
- PUM2 (pumilio RNA binding family member 2)
- FMNL2 (formin like 2)
- ITCH (itchy E3 ubiquitin protein ligase)
- CNOT1 (CCR4-NOT transcription complex subunit 1)
- GOLGA2 (golgin A2)
- SEPTIN9 (septin 9)
- HELZ (helicase with zinc finger)
- OGA (O-GlcNAcase)
- JAK1 (Janus kinase 1)
- LAMC1 (laminin subunit gamma 1)
- ARFGEF2 (ARF guanine nucleotide exchange factor 2)
- ABTB2 (ankyrin repeat and BTB domain containing 2)
- RABGEF1 (RAB guanine nucleotide exchange factor 1)
- TRPM7 (transient receptor potential cation channel subfamily M member 7)
- PPP1R15B (protein phosphatase 1 regulatory subunit 15B)
- ANKRD10 (ankyrin repeat domain 10)
- DSCAM (DS cell adhesion molecule)
- RBM39 (RNA binding motif protein 39)
- RPS6KC1 (ribosomal protein S6 kinase C1)
- CANX (calnexin)
- CTBP2 (C-terminal binding protein 2)
- TNKS (tankyrase)
- ADAM9 (ADAM metallopeptidase domain 9)
- GDF15 (growth differentiation factor 15)
- GLG1 (golgi glycoprotein 1)
- FAR1 (fatty acyl-CoA reductase 1)
- HNRNPA2B1 (heterogeneous nuclear ribonucleoprotein A2/B1)
- MARCHF6 (membrane associated ring-CH-type finger 6)
- PALM2AKAP2 (PALM2 and AKAP2 fusion)

Decreased expression (100):
- IGFBP3 (insulin like growth factor binding protein 3)
- FTL (ferritin light chain)
- CXCL8 (C-X-C motif chemokine ligand 8)
- TMSB10 (thymosin beta 10)
- CCL2 (C-C motif chemokine ligand 2)
- CD44 (CD44 molecule (IN blood group))
- GAPDH (glyceraldehyde-3-phosphate dehydrogenase)
- ZFP36L1 (ZFP36 like 1 zinc finger CCCH-type)
- GPC6 (glypican 6)
- FTH1 (ferritin heavy chain 1)
- VIM (vimentin)
- MX1 (MX dynamin like GTPase 1)
- AKR1B1 (aldo-keto reductase family 1 member B)
- MT2A (metallothionein 2A)
- TSHZ2 (teashirt zinc finger homeobox 2)
- SPARC (secreted protein acidic and cysteine rich)
- GLIS3 (GLIS family zinc finger 3)
- CP (ceruloplasmin)
- PFN1 (profilin 1)
- S100A10 (S100 calcium binding protein A10)
- RPL35A (ribosomal protein L35a)
- RNF213 (ring finger protein 213)
- RPS6 (ribosomal protein S6)
- HSPB1 (heat shock protein family B (small) member 1)
- TFPI (tissue factor pathway inhibitor)
- IFI44L (interferon induced protein 44 like)
- RPLP1 (ribosomal protein lateral stalk subunit P1)
- MARCKS (myristoylated alanine rich protein kinase C substrate)
- RPS8 (ribosomal protein S8)
- RIGI (RNA sensor RIG-I)
- RPL12 (ribosomal protein L12)
- SP100 (SP100 nuclear body protein)
- RPS19 (ribosomal protein S19)
- EIF2AK2 (eukaryotic translation initiation factor 2 alpha kinase 2)
- RPLP2 (ribosomal protein lateral stalk subunit P2)
- STAT1 (signal transducer and activator of transcription 1)
- RPL28 (ribosomal protein L28)
- RPS24 (ribosomal protein S24)
- TUBA1B (tubulin alpha 1b)
- ZC3HAV1 (zinc finger CCCH-type containing, antiviral 1)
- HMGB1 (high mobility group box 1)
- PARP14 (poly(ADP-ribose) polymerase family member 14)
- MAP1B (microtubule associated protein 1B)
- IFI16 (interferon gamma inducible protein 16)
- S100A11 (S100 calcium binding protein A11)
- IFIT2 (interferon induced protein with tetratricopeptide repeats 2)
- IFITM3 (interferon induced transmembrane protein 3)
- CSF1 (colony stimulating factor 1)
- RPL34 (ribosomal protein L34)
- RPL35 (ribosomal protein L35)
- RHEX (regulator of hemoglobinization and erythroid cell expansion)
- RRBP1 (ribosome binding protein 1)
- OSMR (oncostatin M receptor)
- RPL9 (ribosomal protein L9)
- CYB5R3 (cytochrome b5 reductase 3)
- IFIT3 (interferon induced protein with tetratricopeptide repeats 3)
- LAP3 (leucine aminopeptidase 3)
- PDE4D (phosphodiesterase 4D)
- DIAPH3 (diaphanous related formin 3)
- EPSTI1 (epithelial stromal interaction 1)
- P3H2 (prolyl 3-hydroxylase 2)
- KYNU (kynureninase)
- RPS5 (ribosomal protein S5)
- PLSCR1 (phospholipid scramblase 1)
- EGR1 (early growth response 1)
- LGALS1 (galectin 1)
- TXNRD1 (thioredoxin reductase 1)
- IFI6 (interferon alpha inducible protein 6)
- RPS23 (ribosomal protein S23)
- TAGLN2 (transgelin 2)
- HMGA1 (high mobility group AT-hook 1)
- S100A9 (S100 calcium binding protein A9)
- RPL23 (ribosomal protein L23)
- PTGR1 (prostaglandin reductase 1)
- RPL36 (ribosomal protein L36)
- SPATS2L (spermatogenesis associated serine rich 2 like)
- BIRC3 (baculoviral IAP repeat containing 3)
- IFI27 (interferon alpha inducible protein 27)
- RPS25 (ribosomal protein S25)
- LY6E (lymphocyte antigen 6 family member E)
- DGKI (diacylglycerol kinase iota)
- PLOD2 (procollagen-lysine,2-oxoglutarate 5-dioxygenase 2)
- HSP90AA1 (heat shock protein 90 alpha family class A member 1)
- UQCRB (ubiquinol-cytochrome c reductase binding protein)
- XAF1 (XIAP associated factor 1)
- PLEKHA5 (pleckstrin homology domain containing A5)
- MYADM (myeloid associated differentiation marker)
- PKM (pyruvate kinase M1/2)
- NHERF1 (NHERF family PDZ scaffold protein 1)
- SAMD9 (sterile alpha motif domain containing 9)
- OASL (2'-5'-oligoadenylate synthetase like)
- TPT1 (tumor protein, translationally-controlled 1)
- SERF2 (small EDRK-rich factor 2)
- HLA-C (major histocompatibility complex, class I, C)
- TUBB (tubulin beta class I)
- CYBA (cytochrome b-245 alpha chain)
- G0S2 (G0/G1 switch 2)
- ZBTB20 (zinc finger and BTB domain containing 20)
- GBP1 (guanylate binding protein 1)
- MKI67 (marker of proliferation Ki-67)
